Organism: Homo sapiens
Source: Enrichr library LINCS L1000 Chem Pert
Set type: genes differentially expressed after treatment with a drug or compound
Resource: https://clue.io/

Up-regulated or higher (79):
- ACHE (acetylcholinesterase (Yt blood group))
- ACTL7A (actin like 7A)
- AKAP13 (A-kinase anchoring protein 13)
- ANXA2P2 (annexin A2 pseudogene 2)
- ARHGAP33 (Rho GTPase activating protein 33)
- ARHGAP35 (Rho GTPase activating protein 35)
- ATP1B1 (ATPase Na+/K+ transporting subunit beta 1)
- ATP2A3 (ATPase sarcoplasmic/endoplasmic reticulum Ca2+ transporting 3)
- AVEN (apoptosis and caspase activation inhibitor)
- BRD3OS (BRD3 opposite strand)
- CACNA1G (calcium voltage-gated channel subunit alpha1 G)
- CALU (calumenin)
- CDH6 (cadherin 6)
- CDK16 (cyclin dependent kinase 16)
- CHD1L (chromodomain helicase DNA binding protein 1 like)
- CLCN7 (Cl-/H+ antiporter 7)
- CNDP2 (carnosine dipeptidase 2)
- CNOT3 (CCR4-NOT transcription complex subunit 3)
- CNOT8 (CCR4-NOT transcription complex subunit 8)
- COPS7B (COP9 signalosome subunit 7B)
- CRK (CRK proto-oncogene, adaptor protein)
- CTRB2 (chymotrypsinogen B2)
- CXCR5 (C-X-C motif chemokine receptor 5)
- DBP (D-box binding PAR bZIP transcription factor)
- DTL (denticleless E3 ubiquitin protein ligase adapter)
- DUSP4 (dual specificity phosphatase 4)
- EN1 (engrailed homeobox 1)
- FBLN2 (fibulin 2)
- GABPB1 (GA binding protein transcription factor subunit beta 1)
- GAPDH (glyceraldehyde-3-phosphate dehydrogenase)
- GMFB (glia maturation factor beta)
- GOLT1B (golgi transport 1B)
- HMOX1 (heme oxygenase 1)
- HNRNPA3 (heterogeneous nuclear ribonucleoprotein A3)
- IFI44L (interferon induced protein 44 like)
- IFNA2 (interferon alpha 2)
- IGFBP1 (insulin like growth factor binding protein 1)
- IL16 (interleukin 16)
- IQSEC3 (IQ motif and Sec7 domain ArfGEF 3)
- ITGA4 (integrin subunit alpha 4)
- ITGB8 (integrin subunit beta 8)
- JUN (Jun proto-oncogene, AP-1 transcription factor subunit)
- KRIT1 (KRIT1 ankyrin repeat containing)
- KRT31 (keratin 31)
- LGALS8 (galectin 8)
- LONP2 (lon peptidase 2, peroxisomal)
- MARS1 (methionyl-tRNA synthetase 1)
- MPP3 (MAGUK p55 scaffold protein 3)
- MRM1 (mitochondrial rRNA methyltransferase 1)
- MYCBP2 (MYC binding protein 2)
- NOX4 (NADPH oxidase 4)
- NRG1 (neuregulin 1)
- NRP1 (neuropilin 1)
- OGDH (oxoglutarate dehydrogenase)
- OR10J1 (olfactory receptor family 10 subfamily J member 1)
- PGAM1 (phosphoglycerate mutase 1)
- POLR2B (RNA polymerase II subunit B)
- PPFIBP2 (PPFIB scaffold protein 2)
- PPIA (peptidylprolyl isomerase A)
- PPP1R14B (protein phosphatase 1 regulatory inhibitor subunit 14B)
- PRKX (protein kinase cAMP-dependent X-linked catalytic subunit)
- PRNP (prion protein (Kanno blood group))
- PRPF18 (pre-mRNA processing factor 18)
- PSMB5 (proteasome 20S subunit beta 5)
- RELB (RELB proto-oncogene, NF-kB subunit)
- RPA2 (replication protein A2)
- RPS6KB1 (ribosomal protein S6 kinase B1)
- RTN3 (reticulon 3)
- SESN1 (sestrin 1)
- SYT1 (synaptotagmin 1)
- SYT11 (synaptotagmin 11)
- TADA3 (transcriptional adaptor 3)
- TBC1D1 (TBC1 domain family member 1)
- TJAP1 (tight junction associated protein 1)
- TM4SF1 (transmembrane 4 L six family member 1)
- TMEM161A (transmembrane protein 161A)
- TOX4 (TOX high mobility group box family member 4)
- TSKU (tsukushi, small leucine rich proteoglycan)
- ZKSCAN5 (zinc finger with KRAB and SCAN domains 5)

Down-regulated or lower (63):
- AFF1 (ALF transcription elongation factor 1)
- CIB2 (calcium and integrin binding family member 2)
- NPRL2 (NPR2 like, GATOR1 complex subunit)
- ZW10 (zw10 kinetochore protein)
- FDFT1 (farnesyl-diphosphate farnesyltransferase 1)
- ABCC3 (ATP binding cassette subfamily C member 3)
- RAC2 (Rac family small GTPase 2)
- FKBP1A (FKBP prolyl isomerase 1A)
- ARFRP1 (ARF related protein 1)
- GHRHR (growth hormone releasing hormone receptor)
- BRWD1 (bromodomain and WD repeat domain containing 1)
- EPHA3 (EPH receptor A3)
- GATA3 (GATA binding protein 3)
- GDI2 (GDP dissociation inhibitor 2)
- EHD1 (EH domain containing 1)
- SMC3 (structural maintenance of chromosomes 3)
- CHERP (calcium homeostasis endoplasmic reticulum protein)
- CD81 (CD81 molecule)
- USP6NL (USP6 N-terminal like)
- CASKIN2 (CASK interacting protein 2)
- CR2 (complement C3d receptor 2)
- EPB41L1 (erythrocyte membrane protein band 4.1 like 1)
- ALDH6A1 (aldehyde dehydrogenase 6 family member A1)
- ASAH1 (N-acylsphingosine amidohydrolase 1)
- WDR26 (WD repeat domain 26)
- TOP2A (DNA topoisomerase II alpha)
- LDHC (lactate dehydrogenase C)
- CCDC40 (coiled-coil domain 40 molecular ruler complex subunit)
- EP300 (EP300 lysine acetyltransferase)
- DENR (density regulated re-initiation and release factor)
- HOXA2 (homeobox A2)
- H3C11 (H3 clustered histone 11)
- COMT (catechol-O-methyltransferase)
- BFAR (bifunctional apoptosis regulator)
- ANKRD12 (ankyrin repeat domain 12)
- DCAF6 (DDB1 and CUL4 associated factor 6)
- HEMK1 (HemK methyltransferase 1, mitochondrial release factors N(5)-glutamine)
- GJB5 (gap junction protein beta 5)
- BABAM2 (BRISC and BRCA1 A complex member 2)
- LOXL1 (lysyl oxidase like 1)
- PLSCR1 (phospholipid scramblase 1)
- NPC1 (NPC intracellular cholesterol transporter 1)
- ABCF3 (ATP binding cassette subfamily F member 3)
- CAPZB (capping actin protein of muscle Z-line subunit beta)
- CLN3 (CLN3 lysosomal/endosomal transmembrane protein, battenin)
- GINS2 (GINS complex subunit 2)
- AGL (amylo-alpha-1,6-glucosidase and 4-alpha-glucanotransferase)
- TMEM267 (transmembrane protein 267)
- CYP17A1 (cytochrome P450 family 17 subfamily A member 1)
- CAPN6 (calpain 6)
- APIP (APAF1 interacting protein)
- ATP6V0E2 (ATPase H+ transporting V0 subunit e2)
- TRIB3 (tribbles pseudokinase 3)
- NALF2 (NALCN channel auxiliary factor 2)
- TSPAN6 (tetraspanin 6)
- CCDC33 (coiled-coil domain containing 33)
- PIK3R3 (phosphoinositide-3-kinase regulatory subunit 3)
- ACVR2B (activin A receptor type 2B)
- QTMAN (queuosine-tRNA mannosyltransferase)
- B3GALT1 (beta-1,3-galactosyltransferase 1)
- DENND1C (DENN domain containing 1C)
- FMO2 (flavin containing dimethylaniline monoxygenase 2)
- HNRNPH2 (heterogeneous nuclear ribonucleoprotein H2)

Gene set: CPC018 A549 24H-forskolin-10.0
